Adipocyte-Derived Lipids Mediate Fatp GSE114941 1
Homo sapiens, Enrichr library RNAseq Automatic GEO Signatures Human

Study: GSE114941
Set type: genes differentially expressed between conditions of a GEO RNA-seq study

Up-regulated or higher (250):
HLA-DQA1, PLOD2, MVD, FXYD3, COL8A1, KIAA0513, HMG20B, CHPF, CHST1, PRSS33, ALDOC, ISG20, DUSP10, GPNMB, SORT1, TFAP2C, P4HA2, EXTL1, HLA-DQB1, IL27RA, SVIL, ADD3, PC, SLC1A4, ACSL1,
CELSR2, BTBD3, ERG28, FZD7, EBP, SIRPA, SREBF1, PIR, CSPG4, HDAC5, ESPN, ST6GALNAC3, FOXD3, ITGA1, IL1B, MOK, PGK1, BHLHE40, FST, MSMO1, TMEM135, NRN1, C10orf90, BMP8B, LIPA,
EGR3, COL6A3, ARG2, ENDOD1, PRUNE2, HLA-DRB1, HLA-C, GPC1, SYTL5, ADAM19, CD74, INSIG1, PTPRH, EMP2, CAPN5, ATP6V0E1, GAS7, SV2A, HLA-A, RP11-599J14.2, PI15, NQO1, NDRG1, TIPARP, SDC3,
ALDH1A3, VLDLR, GSN, NR4A1, FCRLA, HLA-B, RPS6KA3, SLC37A2, AP1S2, HTATIP2, ADGRG1, PTGES, PCDHGC3, HLA-DPB1, PCYT2, KLF9, SYNM, HMGCS1, SSH1, KANK1, NFATC2, GRIK2, SECTM1, KIAA1217, IFI35,
COL19A1, GOLGA7B, NRP2, DYNLT3, SPON2, SLC6A6, DHRS3, MMP17, CNP, RP11-726G1.1, MVK, MAF, CDON, PTPRS, SLC7A5, ERBB3, SLC5A3, FAM89B, PFKFB4, CD109, MSI2, RCAN1, TRPV4, MMP16, HLA-DPA1,
SOX10, BNIP3, DAG1, MIA-RAB4B, FDFT1, SCARB1, MMP2, SQLE, MIA, MYOZ2, SLC16A4, TRAF1, SNCA, HSD17B7, ADRA1B, PRXL2A, LRP8, CTHRC1, TBX2, CNTNAP1, RGS3, CD46, ACSS2, ANK3, A2M,
DBI, HLA-DRB4, TP53INP2, ARNT2, STRA6, ARLN, CTNNB1, PLOD1, ABCB4, LTBP3, MKNK2, MEGF6, CYP51A1, RP11-295K3.1, SREBF2, LPIN1, NEU1, ACAT2, BTG1, IGSF3, DHCR7, IGSF8, HLA-DRA, ECM1, LOXL3,
ASAH1, SFRP1, HMCN1, DHCR24, DDIT4, MFSD12, TSPAN14, SYTL2, SCD, STC1, ATP2B4, SLCO4C1, CADM1, P3H2, LRATD2, ATP9A, FDPS, BAMBI, PLXNB3, LSS, NSDHL, LOXL4, LGR4, PMEPA1, GULP1,
AHRR, SC5D, OVOS2P, HAPLN1, ENO2, HMGCR, STARD4, LPCAT2, SOX5, FAM78B, ABHD17C, CEMIP, ACSL3, PLAT, SLC7A11, HTRA1, ANKH, TINAGL1, CD96, IER3, FAM20C, LDLR, RDH11, APOBEC3G, CEMIP2,
ID1, NAB2, TSC22D3, CDKN2C, NR4A2, CA9, IL24, RALGPS2, IDH1, TBC1D8, ITGB3, LMO4, P4HA1, PTPRJ, SHC4, TRIM2, B4GALNT4, NCAM1, IDI1, DNASE2, CIITA, ARHGEF37, SH3PXD2A, PRSS12, C1orf21

Down-regulated or lower (250):
XPO5 MYC POLR1G CFAP97 ESM1 TXNRD2 LYAR POLD2 CCDC50 MME P2RX5 LYRM1 KLF16 ETS1 SLC2A4RG PVR IL7R DMKN ODC1 NELFE SRM TRMT6 KRT80 ALDH1B1 HNRNPAB
C3 TAF1A ZNF598 JPT1 NOLC1 PHLDB2 VARS1 POLR3C NTPCR WDR74 PNO1 GTPBP4 PKP2 IFRD2 ZC3H8 FOSL1 LIMA1 TTLL12 RABEPK ENTR1 MRPL12 LAS1L ALYREF LMO7 BEST2
HDGF OGFRL1 FAM120AOS PPIF CRACR2A STN1 GSS INO80 SNHG32 BCAR3 RBMS2 ERRFI1 WNT10B ZNF146 ARFRP1 SMOX FJX1 CRIM1 ZNF770 TUFT1 CCDC86 AJUBA TRIO CDC42EP2 DLC1
AP3S1 WDR4 NOC2L PALS2 GATAD2A EIF6 ABLIM3 RUVBL2 CCN2 LMNB2 ARHGEF28 YDJC CPA4 ADISSP EIF3B GPATCH4 TOP1 NIP7 NOP16 PDCD2L STOML2 PFDN2 FDXR PTPRF CAD
ABCE1 FKBP4 DHX33 UTP4 PFN1 PNPT1 RRP1B ACY1 KCNH1 ADD2 KLHL5 CDKN1A GADD45A CCN1 GTF3A FOXC2 SRGAP1 EDA2R TNFAIP3 EBNA1BP2 THAP4 REXO2 PUM3 KLF10 PXN
THSD4 KRT18 TMEM256-PLSCR3 EPHA2 DDAH1 ZPR1 C8orf33 TOMM34 PTX3 LRRC59 SDC1 GADD45B SLC25A19 EIF5A MAK16 POLR3E PRKDC TXNIP IER5 NF2 PA2G4 VGF BTG2 GEMIN5 SNAPC1
CDCA7 EVA1A NLN WDR5 RRP7A PCLO SIPA1L3 DPYSL3 SURF6 TRAP1 PLXNA2 PPP2R2A AXL IGFBP4 GNL2 PDE1C PPDPF RANBP1 PAWR RRP12 TCOF1 KLF2 NSUN2 MTSS2 SLC35F2
ZNF787 FERMT1 TRMT1 BOP1 CH507-42P11.8 NXT1 ANKRD33B ANXA2 WDR3 NPM3 PDCD11 RRP1 SIGMAR1 SPTBN2 BMP2 IRS1 RRP15 XPC MTHFD1L RCL1 SLC29A1 CAV1 FARSB NOP56 LPL
HHAT RUVBL1 BCL2L1 ANKRD1 ASCC3 CDC25A IMP4 PES1 NHP2 DARS2 TSR1 MAL2 CYTH3 METTL27 TKFC ITGB4 MISP SUSD2 DDI2 KPNA4 CHCHD4 FRMD6 CMSS1 EGFR PTRH1
CDC42EP1 TRIM14 DUSP5 ZC3H7B PLK2 UAP1 FTSJ1 FAS YBX3 C19orf48P PTP4A1 AMOTL2 SEMA3A JUN TTC27 NSUN5 MCM7 HS3ST3A1 DKC1 UBE2M S1PR1 UCK2 MDM2 ATAD3A POLE3
